Organism: Homo sapiens
Source: Enrichr library LINCS L1000 Chem Pert
Set type: genes differentially expressed after treatment with a drug or compound
Resource: https://clue.io/

Up-regulated or higher (140):
- ACD (ACD shelterin complex subunit and telomerase recruitment factor)
- ADAM12 (ADAM metallopeptidase domain 12)
- OSBPL7 (oxysterol binding protein like 7)
- LPAL2 (lipoprotein(a) like 2 (pseudogene))
- NUBP2 (NUBP iron-sulfur cluster assembly factor 2, cytosolic)
- ZNF821 (zinc finger protein 821)
- ENPP1 (ectonucleotide pyrophosphatase/phosphodiesterase 1)
- ZSCAN12 (zinc finger and SCAN domain containing 12)
- ADRA1A (adrenoceptor alpha 1A)
- CD44 (CD44 molecule (IN blood group))
- RENBP (renin binding protein)
- ATF1 (activating transcription factor 1)
- RNH1 (ribonuclease/angiogenin inhibitor 1)
- EIF2B3 (eukaryotic translation initiation factor 2B subunit gamma)
- AOX1 (aldehyde oxidase 1)
- OGT (O-linked N-acetylglucosamine (GlcNAc) transferase)
- IGKC (immunoglobulin kappa constant)
- NUDT21 (nudix hydrolase 21)
- NQO2 (N-ribosyldihydronicotinamide:quinone dehydrogenase 2)
- APAF1 (apoptotic peptidase activating factor 1)
- ASAP2 (ArfGAP with SH3 domain, ankyrin repeat and PH domain 2)
- ACAD8 (acyl-CoA dehydrogenase family member 8)
- NR0B1 (nuclear receptor subfamily 0 group B member 1)
- BAX (BCL2 associated X, apoptosis regulator)
- OTOF (otoferlin)
- PAH (phenylalanine hydroxylase)
- PRPF18 (pre-mRNA processing factor 18)
- ARF4 (ARF GTPase 4)
- ZNHIT6 (zinc finger HIT-type containing 6)
- MBNL1 (muscleblind like splicing regulator 1)
- TAF1A (TATA-box binding protein associated factor, RNA polymerase I subunit A)
- HFE (homeostatic iron regulator)
- COG2 (component of oligomeric golgi complex 2)
- ZNF79 (zinc finger protein 79)
- PSEN1 (presenilin 1)
- IMPG1 (interphotoreceptor matrix proteoglycan 1)
- FAM234B (family with sequence similarity 234 member B)
- CTSB (cathepsin B)
- NPDC1 (neural proliferation, differentiation and control 1)
- ZSCAN18 (zinc finger and SCAN domain containing 18)
- ATP2B2 (ATPase plasma membrane Ca2+ transporting 2)
- CDC14B (cell division cycle 14B)
- EPHX2 (epoxide hydrolase 2)
- ZZEF1 (zinc finger ZZ-type and EF-hand domain containing 1)
- ZWILCH (zwilch kinetochore protein)
- ESR1 (estrogen receptor 1)
- FHL1 (four and a half LIM domains 1)
- HLA-DRA (major histocompatibility complex, class II, DR alpha)
- ZNHIT3 (zinc finger HIT-type containing 3)
- ZXDC (ZXD family zinc finger C)
- APLNR (apelin receptor)
- NR0B2 (nuclear receptor subfamily 0 group B member 2)
- SNTB2 (syntrophin beta 2)
- CDC42 (cell division cycle 42)
- HSPG2 (heparan sulfate proteoglycan 2)
- CDH3 (cadherin 3)
- DPP4 (dipeptidyl peptidase 4)
- CA4 (carbonic anhydrase 4)
- RAD50 (RAD50 double strand break repair protein)
- IDS (iduronate 2-sulfatase)
- LAMA2 (laminin subunit alpha 2)
- DPF2 (double PHD fingers 2)
- COPZ1 (coat protein complex I subunit zeta 1)
- RB1 (RB transcriptional corepressor 1)
- CTRB2 (chymotrypsinogen B2)
- ALG12 (ALG12 alpha-1,6-mannosyltransferase)
- ZNF443 (zinc finger protein 443)
- CTNNAL1 (catenin alpha like 1)
- WASHC3 (WASH complex subunit 3)
- DKFZP434A062 (uncharacterized LOC26102)
- CCDC144A (coiled-coil domain containing 144A)
- ITGA7 (integrin subunit alpha 7)
- ZSWIM1 (zinc finger SWIM-type containing 1)
- INO80B (INO80 complex subunit B)
- KAZN (kazrin, periplakin interacting protein)
- ASMTL (acetylserotonin O-methyltransferase like)
- SPAG1 (sperm associated antigen 1)
- ZNF787 (zinc finger protein 787)
- CEP104 (centrosomal protein 104)
- ITGB1BP1 (integrin subunit beta 1 binding protein 1)
- LINC01565 (long independently transcribed non-coding RNA 1565)
- SLC26A1 (solute carrier family 26 member 1)
- HRC (histidine rich calcium binding protein)
- ALOX5AP (arachidonate 5-lipoxygenase activating protein)
- TBC1D1 (TBC1 domain family member 1)
- MAT2A (methionine adenosyltransferase 2A)
- CYP3A43 (cytochrome P450 family 3 subfamily A member 43)
- FOXN3 (forkhead box N3)
- FAM13B (family with sequence similarity 13 member B)
- DNAH9 (dynein axonemal heavy chain 9)
- BMP3 (bone morphogenetic protein 3)
- LMO4 (LIM domain only 4)
- EI24 (EI24 autophagy associated transmembrane protein)
- IGLV2-23 (immunoglobulin lambda variable 2-23)
- CCND2 (cyclin D2)
- ADAMTS8 (ADAM metallopeptidase with thrombospondin type 1 motif 8)
- NRF1 (nuclear respiratory factor 1)
- HTR3A (5-hydroxytryptamine receptor 3A)
- PLPBP (pyridoxal phosphate binding protein)
- KCNA5 (potassium voltage-gated channel subfamily A member 5)
- TJAP1 (tight junction associated protein 1)
- ADAMTSL3 (ADAMTS like 3)
- MACF1 (microtubule actin crosslinking factor 1)
- RBKS (ribokinase)
- HDAC6 (histone deacetylase 6)
- DTNB (dystrobrevin beta)
- NRIP3 (nuclear receptor interacting protein 3)
- LMX1B (LIM homeobox transcription factor 1 beta)
- AMPH (amphiphysin)
- LAMB4 (laminin subunit beta 4)
- WFDC8 (WAP four-disulfide core domain 8)
- DLX5 (distal-less homeobox 5)
- EPHA3 (EPH receptor A3)
- PGAM1 (phosphoglycerate mutase 1)
- ADCY9 (adenylate cyclase 9)
- CDK17 (cyclin dependent kinase 17)
- SYNRG (synergin gamma)
- IL16 (interleukin 16)
- OPRM1 (opioid receptor mu 1)
- ARF6 (ARF GTPase 6)
- ITGA2B (integrin subunit alpha 2b)
- ZNF329 (zinc finger protein 329)
- SPIDR (scaffold protein involved in DNA repair)
- TMT1A (thiol methyltransferase 1A)
- ST8SIA2 (ST8 alpha-N-acetyl-neuraminide alpha-2,8-sialyltransferase 2)
- TAPBPL (TAP binding protein like)
- ENDOU (endonuclease, poly(U) specific)
- SPICE1 (spindle and centriole associated protein 1)
- DLEC1 (DLEC1 cilia and flagella associated protein)
- FKBP1A (FKBP prolyl isomerase 1A)
- IFT81 (intraflagellar transport 81)
- ZNF33B (zinc finger protein 33B)
- HNRNPH3 (heterogeneous nuclear ribonucleoprotein H3)
- NCAPD3 (non-SMC condensin II complex subunit D3)
- ACAA2 (acetyl-CoA acyltransferase 2)
- ZSCAN5A (zinc finger and SCAN domain containing 5A)
- ADCYAP1 (adenylate cyclase activating polypeptide 1)
- HTR5A (5-hydroxytryptamine receptor 5A)
- YME1L1 (YME1 like 1 ATPase)
- PEA15 (proliferation and apoptosis adaptor protein 15)

Down-regulated or lower (175):
AASDHPPT, ABAT, ABCC3, ABHD2, ACO2, ACOX1, ACRV1, ADAM11, ADCY2, ADGRA2, ADGRE3, ADH5, AGK, AKR1C1, AKT1, AKTIP, ALDH18A1, ALOX12, ANAPC1, ANO10, APOE, APOOL, ARFIP2, ARHGAP35, ARID5B,
ARL1, ARL4D, ARTN, ASB8, ASIC2, ASPA, ASPH, ATP2A3, ATP2C1, ATP6V0A1, ATXN7L1, B4GALT7, BAP1, BEX4, BLK, BMP8B, BORA, BTD, C11orf71, C14orf93, CABP1, CALCRL, CALM1, CALR, CASP3,
CASQ1, CBLB, CCDC59, CCL18, CCNC, CD58, CD6, CD7, CDC14A, CDK16, CDKN2D, CEP135, CES3, CFHR4, CHIC2, CHRD, CILP, CLDN11, CLEC16A, COCH, COLGALT2, COMT, COPB2, COQ8A, CREM,
CSGALNACT2, CSNK2A1, CSPG4, CTDP1, CTRL, CYLD, DCAF11, DCK, DDX3X, DIAPH2-AS1, DICER1, DLGAP5, DMPK, DNAH17, DOP1A, DPT, DPYSL3, DR1, DUSP3, EGFR, ELAC1, ELAVL1, EPB41L1, ERG, ERLIN2,
FAIM, FASTKD1, FBXW10B, FDPS, FFAR2, FGF21, FLAD1, FLJ42627, FMO2, FNDC4, FOLH1, FXR1, GADD45B, GAPDH, GNAI3, GNAS, GRM4, GTF2E2, GTF2H3, GTF3A, GUCY1A2, GULP1, HNRNPH2, IGFBP1, IGFBP2,
IGL, IKBKE, IQGAP1, KAT6A, KDELR2, LAGE3, LOC1720, LOC400084, LSR, MAPKAPK2, MELK, MFNG, MUC1, MYL9, MYO10, NAV2, NUS1P3, OGDH, POP4, PPIA, PPIL2, PRB1, PRCP, PSMD9, PTGER4,
PTK2B, PTPRF, PUM2, PYY, RAI14, RALA, RBM15B, RECK, REX1BD, RHOV, RPAP1, SPAG7, SQOR, ST3GAL5, STIMATE, TCERG1, TGFBR2, TIPARP, TM9SF3, TMED10, TMEM267, TP53BP1, TRAM2, WIPI1, ZNF586

Gene set: CPC001 HA1E 24H-vinblastine sulfate-10.0
